BRD-U61997977_WZ-4-145_HS578T_24_h_1.11_um
Homo sapiens, Harmonizome dataset LINCS L1000 CMAP Signatures of Differentially Expressed Genes for Small Molecules

Set type: small molecule perturbation
Association: gene-small molecule associations by differential expression of gene following small molecule perturbation
Measurement: gene expression by L1000 assay

Increased expression (83):
1060P11.3, ABHD4, ABLIM1, ACTC1, ADA, APBB2, APOD, ARID5B, ASS1, BID, BNIP3L, BTG1, C3, CAP2, CD55, CDKN1C, CFD, CHST2, CNN1, COL11A1, COX7A1, CPT1A, CRABP2, DCN, DDR1,
DEPP1, ENO2, ERBB2, FADS1, FADS3, FBLN1, FTH1, GUSBP11, H2AC6, H2BC5, HLA-DQA1, HTATIP2, IGFBP2, IGHD, IGHM, IGKC, IGKV1-5, IRS2, ISG15, ITGB4, ITGBL1, JCHAIN, KIZ, KLHL24, LAMP2,
LMOD1, LXN, MAPK1IP1L, MBNL2, MDK, MFAP5, MFGE8, MKRN1, MME, MYH10, NNMT, NUPR1, NXN, ORAI3, P2RX4, PAWR, PLIN2, PLXND1, RARRES2, RHOQ, RRAGD, SCNN1A, SERPINB9, SFRP4, SH3BGRL,
SH3YL1, SLC25A4, SOX4, SPAG4, TNS1, VAT1, WASHC4, ZNF277

Decreased expression (124):
- HHEX (hematopoietically expressed homeobox)
- NETO2 (neuropilin and tolloid like 2)
- COL1A2 (collagen type I alpha 2 chain)
- CXCL8 (C-X-C motif chemokine ligand 8)
- RAD51AP1 (RAD51 associated protein 1)
- UBR7 (ubiquitin protein ligase E3 component n-recognin 7)
- DTL (denticleless E3 ubiquitin protein ligase adapter)
- SHCBP1 (SHC binding and spindle associated 1)
- SPRY2 (sprouty RTK signaling antagonist 2)
- STRA13
- JUN (Jun proto-oncogene, AP-1 transcription factor subunit)
- RFC2 (replication factor C subunit 2)
- CDC45 (cell division cycle 45)
- NME1 (NME/NM23 nucleoside diphosphate kinase 1)
- DUT (deoxyuridine triphosphatase)
- MCM10 (minichromosome maintenance 10 replication initiation factor)
- NET1 (neuroepithelial cell transforming 1)
- ARHGDIB (Rho GDP dissociation inhibitor beta)
- CDC6 (cell division cycle 6)
- SPC25 (SPC25 component of NDC80 kinetochore complex)
- TIPIN (TIMELESS interacting protein)
- CCNF (cyclin F)
- SFRP1 (secreted frizzled related protein 1)
- NPTX2 (neuronal pentraxin 2)
- IFRD2 (interferon related developmental regulator 2)
- PHLDA1 (pleckstrin homology like domain family A member 1)
- KIF15 (kinesin family member 15)
- GINS1 (GINS complex subunit 1)
- H4C3 (H4 clustered histone 3)
- MCM6 (minichromosome maintenance complex component 6)
- PCLAF (PCNA clamp associated factor)
- HJURP (Holliday junction recognition protein)
- FEN1 (flap structure-specific endonuclease 1)
- TK1 (thymidine kinase 1)
- RRM1 (ribonucleotide reductase catalytic subunit M1)
- TYMS (thymidylate synthetase)
- ASF1B (anti-silencing function 1B histone chaperone)
- RRS1 (regulator of ribosome synthesis 1)
- FABP7 (fatty acid binding protein 7)
- KCNJ16 (potassium inwardly rectifying channel subfamily J member 16)
- NUP62 (nucleoporin 62)
- MCM7 (minichromosome maintenance complex component 7)
- ATAD2 (ATPase family AAA domain containing 2)
- MCM4 (minichromosome maintenance complex component 4)
- FOXM1 (forkhead box M1)
- GINS2 (GINS complex subunit 2)
- MYBL1 (MYB proto-oncogene like 1)
- UBE2C (ubiquitin conjugating enzyme E2 C)
- CCND1 (cyclin D1)
- MYBL2 (MYB proto-oncogene like 2)
- LIG1 (DNA ligase 1)
- SLC20A1 (solute carrier family 20 member 1)
- TUBB3 (tubulin beta 3 class III)
- CDK1 (cyclin dependent kinase 1)
- NEK2 (NIMA related kinase 2)
- CKS1B (CDC28 protein kinase regulatory subunit 1B)
- ALDH1A3 (aldehyde dehydrogenase 1 family member A3)
- MAP7 (microtubule associated protein 7)
- KIF18B (kinesin family member 18B)
- LPAR1 (lysophosphatidic acid receptor 1)
- DHRS2 (dehydrogenase/reductase 2)
- TFPI2 (tissue factor pathway inhibitor 2)
- TNC (tenascin C)
- ARPC5L (actin related protein 2/3 complex subunit 5 like)
- FOSL1 (FOS like 1, AP-1 transcription factor subunit)
- HOPX (HOP homeobox)
- SUV39H1 (SUV39H1 histone lysine methyltransferase)
- BRCA1 (BRCA1 DNA repair associated)
- SPATS2L (spermatogenesis associated serine rich 2 like)
- CXCL10 (C-X-C motif chemokine ligand 10)
- FABP5 (fatty acid binding protein 5)
- RFC3 (replication factor C subunit 3)
- CCNA2 (cyclin A2)
- KIF4A (kinesin family member 4A)
- RRM2 (ribonucleotide reductase regulatory subunit M2)
- PCNA (proliferating cell nuclear antigen)
- TACC3 (transforming acidic coiled-coil containing protein 3)
- RUVBL2 (RuvB like AAA ATPase 2)
- CDCA3 (cell division cycle associated 3)
- TUBB4B (tubulin beta 4B class IVb)
- SPP1 (secreted phosphoprotein 1)
- MCM5 (minichromosome maintenance complex component 5)
- CEP55 (centrosomal protein 55)
- EIF1AY (eukaryotic translation initiation factor 1A Y-linked)
- TRIP13 (thyroid hormone receptor interactor 13)
- CDC25A (cell division cycle 25A)
- DUSP6 (dual specificity phosphatase 6)
- CXCL11 (C-X-C motif chemokine ligand 11)
- FANCI (FA complementation group I)
- ASPH (aspartate beta-hydroxylase)
- TM4SF1 (transmembrane 4 L six family member 1)
- H2AX (H2A.X variant histone)
- POLE2 (DNA polymerase epsilon 2, accessory subunit)
- POLD2 (DNA polymerase delta 2, accessory subunit)
- MCM2 (minichromosome maintenance complex component 2)
- PNP (purine nucleoside phosphorylase)
- RECQL (RecQ like helicase)
- FBN2 (fibrillin 2)
- DONSON (DNA replication fork stabilization factor DONSON)
- PITX1 (paired like homeodomain 1)
- UAP1 (UDP-N-acetylglucosamine pyrophosphorylase 1)
- RACGAP1 (Rac GTPase activating protein 1)
- CD69 (CD69 molecule)
- BMP2 (bone morphogenetic protein 2)
- DDX3Y (DEAD-box helicase 3 Y-linked)
- BIRC5 (baculoviral IAP repeat containing 5)
- ZWINT (ZW10 interacting kinetochore protein)
- SNRPB (small nuclear ribonucleoprotein polypeptides B and B1)
- EMP1 (epithelial membrane protein 1)
- DHFR (dihydrofolate reductase)
- MCM3 (minichromosome maintenance complex component 3)
- RANBP1 (RAN binding protein 1)
- RFC4 (replication factor C subunit 4)
- BLM (BLM RecQ like helicase)
- PRC1 (protein regulator of cytokinesis 1)
- AURKA (aurora kinase A)
- RAD51 (RAD51 recombinase)
- TMEM97 (transmembrane protein 97)
- PRIM1 (DNA primase subunit 1)
- EREG (epiregulin)
- ESPL1 (extra spindle pole bodies like 1, separase)
- MELK (maternal embryonic leucine zipper kinase)
- MYCBP (MYC binding protein)
- CSE1L (chromosome segregation 1 like)
